Gene list: SLAMF8
Species: Homo sapiens
Database: Harmonizome dataset LINCS L1000 CMAP CRISPR Knockout Consensus Signatures
Description: SLAM family member 8 (NCBI Entrez Gene Database, 56833)
Link: https://ncbi.nlm.nih.gov/gene/56833
Set type: gene perturbation
Association: gene-gene associations by differential expression of gene A following perturbation of gene B
Measurement: gene expression by L1000 assay

Increased expression (250):
GAPDH, DKK1, KRT19, ANXA1, LYZ, TACSTD2, CXCL8, TM9SF3, LGALS13, ZDHHC6, FHL1, F3, XIC, TIMM22, IL1RN, TSPAN1, MAOA, LPAR6, KRT7, MT1E, SPRR3, IL6ST, POLR2D, SERPINA3, ANXA10,
PLS3, CNTN1, GPRC5A, SERPINB2, TFPI2, RNF128, ALDH1A3, EIF5A, ID1, KCNJ16, TNFSF10, GNAS, TRIM22, BLNK, PDIA3, GABRP, RPL36, KRT18, MUC5AC, ARPC3, SOBP, TMEM243, TUBB2A, RNASET2, PEG3,
TCN1, CSTA, BPIFA1, COG7, BAMBI, FMO2, DEFB1, SLC2A10, CCNA2, GOLGA8A, GPNMB, PLIN3, KRT5, CXCL13, ZMAT3, PRKAR2B, NT5C2, JAG1, AKAP12, SAT1, S100A11, GPX4, SDC4, TRIM29, PRNP,
TGFA, CAPRIN1, FXYD3, G0S2, CAMK2N1, CRK, ACAT2, ASPH, EIF5, THBS2, CEACAM1, ANXA3, CD74, RPS27L, SNRPD2, CITED2, NPM1, DMTF1, RGCC, CARMIL1, ZNF665, DYNLL1, DUOX2, SC5D, COL6A3,
IFI44L, GPX1, PLIN1, ERGIC2, ZNF91, CCNG1, SLC6A14, MT1H, MIR22HG, CDC42SE1, NMRK1, NFATC3, RPL26, NELL1, WWC1, MEIS2, SDC2, RAP1B, MGP, TPM4, EIF2S3, CD52, MTUS1, LPXN, MT1HL1,
RND3, KCTD20, SH3GLB1, SORL1, PLEK2, KRT23, GNG11, CEACAM6, S100A2, LTF, MAFF, OAT, ADM, TMBIM1, PEG10, SMURF2, CNN2, BEX1, KLF6, MT1X, EPAS1, RPL14, DHRS3, STATH, PLAUR,
MPZL2, PLLP, C7, NEBL, FDX1, RBMS1, ARHGDIB, HK2, CTSB, PDCD4, CSRP3, NCAM1, GABARAPL1, NFIB, MT2A, TGFBR2, NQO1, RIN2, PTHLH, ARHGEF12, SLC31A2, TGIF1, HHEX, DHDDS, MARCO,
IL7R, TESC, CCL20, PLEKHA1, DCLRE1C, PDE8B, CLDN7, AZGP1, RPS17, PPIB, TMED9, CADM1, ABLIM1, KRT13, HEY1, TRAM1, S100P, FCN3, OGA, NDRG2, HOXA1, FN1, CYP1A1, BHMT, CTSC,
DGKA, EI24, KRT15, MSMB, HSPA5, PLAU, GNE, RAB25, PABPC3, COG5, TBX3, IKBKE, HIRA, CES1, PROM1, TMT1A, DHRS9, STK39, ID3, OGFOD1, EEF1AKMT3, UPK1B, PHLDA1, POSTN, FUCA1,
CLDN10, HACD3, VAMP8, ARHGEF6, PITX1, TIMP3, MAP1LC3B, HS3ST1, MAPK13, MT1F, PPARG, KCTD12, GATAD1, DLST, RPL35, SSBP1, MCC, SLC2A3, TRAK1, MCL1, NHS, SPARC, KPNB1, MKNK2, SKAP2

Decreased expression (250):
USP7, MAP7, LGR5, PUF60, RPS4Y1, GRIA2, SYNGR3, AMDHD2, SPON1, UGT2B17, VCAM1, EIF1AY, AKR7A2, TFF3, KDM5D, SST, PTP4A3, REEP1, SCGB1D2, ABCC4, SOX17, CLGN, DNMT3A, NEFH, SERPINI1,
EPHB2, TAC1, PRUNE2, WT1, PCK1, HEPH, MYB, DSG1, DNAJA3, SI, NETO2, AQP3, FGFR1, LRIG1, PLAGL1, EFNB2, KLK5, KANK2, TMSB15A, NSG1, KIF1B, IMPA2, HTATIP2, CDH17, COMP,
PCSK1, PNOC, TRAF5, TSPYL5, TPPP3, BCAT2, HSPA2, HMGB3, POLG2, NNMT, CALML5, FGF13, CCN3, ACE2, KRT1, FZD5, DSC1, COQ8A, CHI3L1, DACH1, TNNT1, NINJ2, LORICRIN, CHAC1, CNOT4,
GGH, TRIM37, NRCAM, GAL, FRZB, GUCY2C, GAB2, THOC6, NECTIN3, KCNE4, KIAA0232, SPAG1, FCER2, DCLK1, LAPTM4B, TYRP1, ENO2, RTN1, PTH2R, RET, GAS6, GSTA4, ITPRID2, FGFR3, HDAC4,
THY1, MSX1, SELENOP, FABP1, TM4SF20, RNASE1, NCOR2, DLK1, CLIC5, GLOD4, FBLN5, MEP1A, ALDH1A2, ETNK1, PSAT1, CDC20, SLC26A3, GPM6B, ELOVL4, EGR3, AIFM1, CTSV, GCH1, REG3A, L1TD1,
DDIT4, CRIP1, PCP4, SV2C, TGFBI, MFHAS1, HP, MGRN1, KRAS, NPY1R, ABCA12, TMEM131, DDX3Y, TSPAN12, SFRP4, EGR1, GPM6A, MAGED1, KLK6, DEFA5, PRAME, SLC25A11, FADS1, SMAD2, KCNK3,
SUB1, LCE2B, RETREG1, SCUBE2, ANKRD10, MAMLD1, TPSAB1, KHDRBS3, MRPS16, EPYC, RCAN2, PSPH, ATP8A1, SLC3A1, C2CD5, UGT8, CA2, AKR1C3, ECPAS, KCNN2, KLK8, UBR4, EMID1, RYR1, EPPK1,
RASIP1, LGSN, PITX2, STC2, GPR88, CHEK2, CBX1, CACNA2D2, MAGEA4, ACADVL, COMMD3, PFKM, PTGER3, CD1E, SCRIB, FOLR1, ANXA13, MDK, NFASC, ACOT7, CALCOCO2, POU4F1, DLGAP5, ERG, SPARCL1,
CDK19, CFTR, LRRC31, TULP4, ANKRD11, ANK2, MYO1D, TAX1BP3, PCCA, VPS35L, CALML4, TRIM36, PLXNA2, ACSM3, AHNAK2, PON2, DEPTOR, PBLD, ACTC1, EIF4G3, TBC1D16, PFKL, MYBPC2, ENPEP, DEFA6,
PDZK1, ECI2, SELENBP1, NTS, HCFC1R1, SUCO, DEXI, ANKRD40CL, AGTR1, KLF5, KCNN3, SEMA4D, NR5A2, ADO, ADAMTS3, TMOD1, ZBBX, CRISP3, TUBB4A, PNLIPRP2, GSTA1, SERPINB4, RXRA, MLF1, HMGN5
